Organism: Homo sapiens
Source: Harmonizome dataset Tahoe Therapeutics Tahoe 100M Perturbation Atlas
Set type: drug perturbation
Association: gene-drug perturbation associations by differential expression of gene following drug perturbation
Measurement: gene expression by RNA-seq

Increased expression (97):
MT2A, PDE4D, USP34, NKD1, RPL11, RERE, SPTBN1, HSP90AA1, HSP90AB1, NFAT5, KMT2E, ENO1, MYCBP2, ROBO2, FN1, SERPINE2, STC1, SBF2, TXNRD1, PRKRIP1, MKLN1, RACK1, MAML2, ZFAND3, HNRNPU,
DST, SQSTM1, RLF, GMDS, NAV2, TBC1D22A, ADAMTS6, ABL2, PTMA, ELL2, PKM, ANKRD17, IGF2, ERBIN, JMJD1C, RPS24, RPL7A, ANKRD12, FMNL2, KTN1, TBL1XR1, VIM, RPS6, NF1, BABAM2,
DSCAM, SRRM2, RPS12, STAT1, C3, ITGB1, HNRNPA2B1, SYT1, SNX9, RPS3, PTPRM, INHBA, AHNAK, YBX3, MAP3K2, RPLP1, PIK3C2A, NALF1, TNRC6B, B2M, RBM39, PLOD2, INTS6, NR3C1, ZNF638,
CDC42BPA, RPL37A, RPL12, ADAM10, ASCC3, MYO9A, RAB7A, ACSL3, HSPA5, PIAS1, PRRC2C, COL6A3, FNDC3B, RPL37, MCL1, MBD5, DTNA, RPS8, NAMPT, AKAP12, TENM3, HLA-B

Decreased expression (100):
- GAPDH (glyceraldehyde-3-phosphate dehydrogenase)
- MYO1E (myosin IE)
- TPT1 (tumor protein, translationally-controlled 1)
- ALCAM (activated leukocyte cell adhesion molecule)
- ERC2 (ELKS/RAB6-interacting/CAST family member 2)
- GPRC5A (G protein-coupled receptor class C group 5 member A)
- LAMA4 (laminin subunit alpha 4)
- CD55 (CD55 molecule (Cromer blood group))
- HMGA2 (high mobility group AT-hook 2)
- ERO1A (endoplasmic reticulum oxidoreductase 1 alpha)
- FHIT (fragile histidine triad diadenosine triphosphatase)
- NDRG1 (N-myc downstream regulated 1)
- ZSWIM6 (zinc finger SWIM-type containing 6)
- EPS8 (EGFR pathway substrate 8, signaling adaptor)
- TTC3 (tetratricopeptide repeat domain 3)
- MAP4K4 (mitogen-activated protein kinase kinase kinase kinase 4)
- YAP1 (Yes1 associated transcriptional regulator)
- ANXA2 (annexin A2)
- SLTM (SAFB like transcription modulator)
- EGR1 (early growth response 1)
- FLNB (filamin B)
- EGFR (epidermal growth factor receptor)
- HDAC9 (histone deacetylase 9)
- ARHGAP26 (Rho GTPase activating protein 26)
- RPL15 (ribosomal protein L15)
- EIF1 (eukaryotic translation initiation factor 1)
- ZBTB20 (zinc finger and BTB domain containing 20)
- TPM4 (tropomyosin 4)
- HNRNPC (heterogeneous nuclear ribonucleoprotein C)
- SERPINE1 (serpin family E member 1)
- MYOF (myoferlin)
- AGAP1 (ArfGAP with GTPase domain, ankyrin repeat and PH domain 1)
- LRRFIP1 (LRR binding FLII interacting protein 1)
- PABPC1 (poly(A) binding protein cytoplasmic 1)
- CD44 (CD44 molecule (IN blood group))
- PDE8A (phosphodiesterase 8A)
- TOP1 (DNA topoisomerase I)
- RAD51B (RAD51 paralog B)
- PTK2 (protein tyrosine kinase 2)
- EXT1 (exostosin glycosyltransferase 1)
- EFNA5 (ephrin A5)
- PRELID2 (PRELI domain containing 2)
- RPL31 (ribosomal protein L31)
- SEMA3A (semaphorin 3A)
- KCNMA1 (potassium calcium-activated channel subfamily M alpha 1)
- CANX (calnexin)
- FNIP1 (folliculin interacting protein 1)
- ERRFI1 (ERBB receptor feedback inhibitor 1)
- GBE1 (1,4-alpha-glucan branching enzyme 1)
- P4HA1 (prolyl 4-hydroxylase subunit alpha 1)
- TM9SF3 (transmembrane 9 superfamily member 3)
- SND1 (staphylococcal nuclease and tudor domain containing 1)
- PUM2 (pumilio RNA binding family member 2)
- ASPH (aspartate beta-hydroxylase)
- YWHAZ (tyrosine 3-monooxygenase/tryptophan 5-monooxygenase activation protein zeta)
- RAB1A (RAB1A, member RAS oncogene family)
- PARD3 (par-3 family cell polarity regulator)
- KMT2C (lysine methyltransferase 2C)
- PLCB1 (phospholipase C beta 1)
- DLG1 (discs large MAGUK scaffold protein 1)
- MACF1 (microtubule actin crosslinking factor 1)
- RPS19 (ribosomal protein S19)
- HDLBP (high density lipoprotein binding protein)
- BIRC6 (baculoviral IAP repeat containing 6)
- GPC6 (glypican 6)
- SLC38A2 (solute carrier family 38 member 2)
- DNAJC5 (DnaJ heat shock protein family (Hsp40) member C5)
- MARCHF6 (membrane associated ring-CH-type finger 6)
- PRKCA (protein kinase C alpha)
- LRBA (LPS responsive beige-like anchor protein)
- IGFBP3 (insulin like growth factor binding protein 3)
- RTN4 (reticulon 4)
- ASH1L (ASH1 like histone lysine methyltransferase)
- TRIO (trio Rho guanine nucleotide exchange factor)
- CARD16 (caspase recruitment domain family member 16)
- MAP4 (microtubule associated protein 4)
- CXCL8 (C-X-C motif chemokine ligand 8)
- MYO6 (myosin VI)
- FTL (ferritin light chain)
- CMIP (c-Maf inducing protein)
- LDHA (lactate dehydrogenase A)
- RUNX1 (RUNX family transcription factor 1)
- SLC25A37 (solute carrier family 25 member 37)
- UBE2D3 (ubiquitin conjugating enzyme E2 D3)
- AKAP9 (A-kinase anchoring protein 9)
- RPS13 (ribosomal protein S13)
- IGF2BP2 (insulin like growth factor 2 mRNA binding protein 2)
- POTEF (POTE ankyrin domain family member F)
- TMSB10 (thymosin beta 10)
- NIPBL (NIPBL cohesin loading factor)
- DCBLD2 (discoidin, CUB and LCCL domain containing 2)
- ARIH1 (ariadne RBR E3 ubiquitin protein ligase 1)
- NEDD4L (NEDD4 like E3 ubiquitin protein ligase)
- DDX5 (DEAD-box helicase 5)
- TSC22D2 (TSC22 domain family member 2)
- VCL (vinculin)
- RABGAP1L (RAB GTPase activating protein 1 like)
- IMMP2L (inner mitochondrial membrane peptidase subunit 2)
- RPL23 (ribosomal protein L23)
- ACTG1 (actin gamma 1)

Gene list: Apalutamide_NCI-H596
Apalutamide perturbation in NCI-H596 cell line (Tahoe Therapeutics)
